Organism: Homo sapiens
Source: Harmonizome dataset Tahoe Therapeutics Tahoe 100M Perturbation Atlas
Set type: drug perturbation
Association: gene-drug perturbation associations by differential expression of gene following drug perturbation
Measurement: gene expression by RNA-seq

Increased expression (100):
- HNRNPA2B1 (heterogeneous nuclear ribonucleoprotein A2/B1)
- SCD (stearoyl-CoA desaturase)
- HSP90AB1 (heat shock protein 90 alpha family class B member 1)
- ASPH (aspartate beta-hydroxylase)
- SEMA3A (semaphorin 3A)
- NPM1 (nucleophosmin 1)
- ANXA1 (annexin A1)
- AHNAK (AHNAK nucleoprotein)
- EHBP1 (EH domain binding protein 1)
- DST (dystonin)
- SLC2A3 (solute carrier family 2 member 3)
- ERC1 (ELKS/RAB6-interacting/CAST family member 1)
- PCBP2 (poly(rC) binding protein 2)
- RERE (arginine-glutamic acid dipeptide repeats)
- SERPINB2 (serpin family B member 2)
- MMP12 (matrix metallopeptidase 12)
- NHSL1 (NHS like 1)
- ECT2 (epithelial cell transforming 2)
- FXR1 (FMR1 autosomal homolog 1)
- HMGA2 (high mobility group AT-hook 2)
- ERRFI1 (ERBB receptor feedback inhibitor 1)
- HSP90B1 (heat shock protein 90 beta family member 1)
- NLGN1 (neuroligin 1)
- ITGB1 (integrin subunit beta 1)
- PITPNC1 (phosphatidylinositol transfer protein cytoplasmic 1)
- STARD4 (StAR related lipid transfer domain containing 4)
- JMJD1C (jumonji domain containing 1C)
- NAP1L1 (nucleosome assembly protein 1 like 1)
- MACF1 (microtubule actin crosslinking factor 1)
- LDHA (lactate dehydrogenase A)
- LMO7 (LIM domain 7)
- PCDH7 (protocadherin 7)
- NEBL (nebulette)
- AKAP12 (A-kinase anchoring protein 12)
- CKAP5 (cytoskeleton associated protein 5)
- YAP1 (Yes1 associated transcriptional regulator)
- MED13L (mediator complex subunit 13L)
- PTGES3 (prostaglandin E synthase 3)
- TBL1XR1 (TBL1X/Y related 1)
- HERC4 (HECT and RLD domain containing E3 ubiquitin protein ligase 4)
- EIF3A (eukaryotic translation initiation factor 3 subunit A)
- LRPPRC (leucine rich pentatricopeptide repeat containing)
- DCBLD2 (discoidin, CUB and LCCL domain containing 2)
- EIF4B (eukaryotic translation initiation factor 4B)
- TPM3 (tropomyosin 3)
- ALDH1A1 (aldehyde dehydrogenase 1 family member A1)
- IGF2BP3 (insulin like growth factor 2 mRNA binding protein 3)
- DNAJC5 (DnaJ heat shock protein family (Hsp40) member C5)
- PABPC1 (poly(A) binding protein cytoplasmic 1)
- PPP6R3 (protein phosphatase 6 regulatory subunit 3)
- IFIH1 (interferon induced with helicase C domain 1)
- TOP2A (DNA topoisomerase II alpha)
- SRGAP1 (SLIT-ROBO Rho GTPase activating protein 1)
- VMP1 (vacuole membrane protein 1)
- GSK3B (glycogen synthase kinase 3 beta)
- SMURF2 (SMAD specific E3 ubiquitin protein ligase 2)
- FGFR1 (fibroblast growth factor receptor 1)
- CRIM1 (cysteine rich transmembrane BMP regulator 1)
- TRIO (trio Rho guanine nucleotide exchange factor)
- CCT5 (chaperonin containing TCP1 subunit 5)
- OSBPL8 (oxysterol binding protein like 8)
- ADIPOR2 (adiponectin receptor 2)
- RASAL2 (RAS protein activator like 2)
- SPATS2 (spermatogenesis associated serine rich 2)
- CLDN1 (claudin 1)
- LPP (LIM domain containing preferred translocation partner in lipoma)
- INTS6 (integrator complex subunit 6)
- CANX (calnexin)
- HSPA9 (heat shock protein family A (Hsp70) member 9)
- BIRC6 (baculoviral IAP repeat containing 6)
- DYNC1H1 (dynein cytoplasmic 1 heavy chain 1)
- CUX1 (cut like homeobox 1)
- USP34 (ubiquitin specific peptidase 34)
- UAP1 (UDP-N-acetylglucosamine pyrophosphorylase 1)
- GJA1 (gap junction protein alpha 1)
- RPL4 (ribosomal protein L4)
- FAT1 (FAT atypical cadherin 1)
- LRRTM4 (leucine rich repeat transmembrane neuronal 4)
- ASAP1 (ArfGAP with SH3 domain, ankyrin repeat and PH domain 1)
- HSPA5 (heat shock protein family A (Hsp70) member 5)
- CLTC (clathrin heavy chain)
- MYL6 (myosin light chain 6)
- ENO1 (enolase 1)
- KPNA2 (karyopherin subunit alpha 2)
- HNRNPU (heterogeneous nuclear ribonucleoprotein U)
- RAB10 (RAB10, member RAS oncogene family)
- SEMA3C (semaphorin 3C)
- ZFAND3 (zinc finger AN1-type containing 3)
- PCDH9 (protocadherin 9)
- HSPA8 (heat shock protein family A (Hsp70) member 8)
- CNOT1 (CCR4-NOT transcription complex subunit 1)
- CSNK1A1 (casein kinase 1 alpha 1)
- RRM2 (ribonucleotide reductase regulatory subunit M2)
- ZNF217 (zinc finger protein 217)
- STIP1 (stress induced phosphoprotein 1)
- RBM39 (RNA binding motif protein 39)
- GNB1 (G protein subunit beta 1)
- UBC (ubiquitin C)
- IPO7 (importin 7)
- SBNO1 (strawberry notch homolog 1)

Decreased expression (100):
- TMSB10 (thymosin beta 10)
- GAPDH (glyceraldehyde-3-phosphate dehydrogenase)
- FTL (ferritin light chain)
- AREG (amphiregulin)
- VIM (vimentin)
- RPL35A (ribosomal protein L35a)
- RPLP1 (ribosomal protein lateral stalk subunit P1)
- CNRIP1 (cannabinoid receptor interacting protein 1)
- RPL19 (ribosomal protein L19)
- RPS23 (ribosomal protein S23)
- RPS19 (ribosomal protein S19)
- RPL23 (ribosomal protein L23)
- RPLP2 (ribosomal protein lateral stalk subunit P2)
- RPL12 (ribosomal protein L12)
- RPS8 (ribosomal protein S8)
- RPL36 (ribosomal protein L36)
- RPS6 (ribosomal protein S6)
- RPS29 (ribosomal protein S29)
- EIF1 (eukaryotic translation initiation factor 1)
- RPS21 (ribosomal protein S21)
- RPL32 (ribosomal protein L32)
- RPS12 (ribosomal protein S12)
- RPL34 (ribosomal protein L34)
- RPL31 (ribosomal protein L31)
- RPL28 (ribosomal protein L28)
- RPS13 (ribosomal protein S13)
- ATP5F1E (ATP synthase F1 subunit epsilon)
- RPS15 (ribosomal protein S15)
- RPS5 (ribosomal protein S5)
- RPL37A (ribosomal protein L37a)
- RPL8 (ribosomal protein L8)
- RPL11 (ribosomal protein L11)
- PFN1 (profilin 1)
- RPS27 (ribosomal protein S27)
- ATP5F1B (ATP synthase F1 subunit beta)
- RPL5 (ribosomal protein L5)
- UBA52 (ubiquitin A-52 residue ribosomal protein fusion product 1)
- RPLP0 (ribosomal protein lateral stalk subunit P0)
- RPS14 (ribosomal protein S14)
- RPS16 (ribosomal protein S16)
- RPL38 (ribosomal protein L38)
- RPS4X (ribosomal protein S4 X-linked)
- HMGA1 (high mobility group AT-hook 1)
- RPL37 (ribosomal protein L37)
- NDUFV2 (NADH:ubiquinone oxidoreductase core subunit V2)
- HSPB1 (heat shock protein family B (small) member 1)
- PPDPF (pancreatic progenitor cell differentiation and proliferation factor)
- RPS26 (ribosomal protein S26)
- COXFA4 (cytochrome c oxidase associated subunit FA4)
- RPS10 (ribosomal protein S10)
- GNAS (GNAS complex locus)
- VDAC1 (voltage dependent anion channel 1)
- PSMA7 (proteasome 20S subunit alpha 7)
- RPL9 (ribosomal protein L9)
- POLR2A (RNA polymerase II subunit A)
- RPS25 (ribosomal protein S25)
- NDUFA1 (NADH:ubiquinone oxidoreductase subunit A1)
- S100A9 (S100 calcium binding protein A9)
- RAB7A (RAB7A, member RAS oncogene family)
- RPS20 (ribosomal protein S20)
- FTH1 (ferritin heavy chain 1)
- TRMT112 (tRNA methyltransferase activator subunit 11-2)
- RACK1 (receptor for activated C kinase 1)
- RPL35 (ribosomal protein L35)
- RPL26 (ribosomal protein L26)
- ZBTB20 (zinc finger and BTB domain containing 20)
- MYL12B (myosin light chain 12B)
- NME2 (NME/NM23 nucleoside diphosphate kinase 2)
- BTG3 (BTG anti-proliferation factor 3)
- PNISR (PNN interacting serine and arginine rich protein)
- ATF4 (activating transcription factor 4)
- RPL36A (ribosomal protein L36a)
- RPL27 (ribosomal protein L27)
- RPS27A (ribosomal protein S27a)
- RPL7 (ribosomal protein L7)
- HMGB1 (high mobility group box 1)
- RPS2 (ribosomal protein S2)
- RPL18 (ribosomal protein L18)
- UQCRQ (ubiquinol-cytochrome c reductase complex III subunit VII)
- SEC62 (SEC62 preprotein translocation factor)
- GSTP1 (glutathione S-transferase pi 1)
- GPX1 (glutathione peroxidase 1)
- DHX29 (DExH-box helicase 29)
- COX4I1 (cytochrome c oxidase subunit 4I1)
- SMCHD1 (structural maintenance of chromosomes flexible hinge domain containing 1)
- CPOX (coproporphyrinogen oxidase)
- ATP5MJ (ATP synthase membrane subunit j)
- COX8A (cytochrome c oxidase subunit 8A)
- RPL17-C18orf32 (RPL17-C18orf32 readthrough)
- UQCRH (ubiquinol-cytochrome c reductase hinge protein)
- MAP1LC3B (microtubule associated protein 1 light chain 3 beta)
- COX6C (cytochrome c oxidase subunit 6C)
- CCDC88A (coiled-coil and HOOK domain protein 88A)
- H2AZ1 (H2A.Z variant histone 1)
- ROMO1 (reactive oxygen species modulator 1)
- COX6B1 (cytochrome c oxidase subunit 6B1)
- ATP5MC2 (ATP synthase membrane subunit c locus 2)
- NFE2L2 (NFE2 like bZIP transcription factor 2)
- MT2A (metallothionein 2A)
- TPT1 (tumor protein, translationally-controlled 1)

Gene set: Idoxuridine_A-427
Idoxuridine perturbation in A-427 cell line (Tahoe Therapeutics)
